Organism: Mus musculus
Source: Enrichr library HDSigDB Mouse 2021
Set type: gene signatures collected for Huntington's disease research
Resource: https://www.hdinhd.org/

Genes (223):
Piwil4, Gbp2b, Ddc, Fstl1, Tppp3, Plcb1, Il6, Chac1, Ebf3, Pex5l, C1qtnf6, Stc1, Wdr25, Nqo1, Sprr1a, Ampd3, Aff2, Gch1, Stk32c, Mmp13, Slc16a6, Prdx6, Btg2, Acy3, Tgfbi,
Mast4, Ptger3, Misp, Elf3, Upp1, Hspa4l, Cldn6, Mtmr12, Plaat3, Fa2h, Gtf2f2, Pcdhb16, Rgs5, Plxna4, Heg1, Paqr3, Tmem106a, Tpd52, Sgms2, S100a4, Tln2, E2f5, Cdh1, Akap12, Pcolce,
Dhfr, Ajuba, Adamts9, Foxq1, Rufy3, Pygl, Sparc, Epha2, Mmp25, L1cam, Trim29, Oip5, Gjb5, Gpm6a, Bambi, Dusp9, Grin2c, Ptprr, Zdhhc15, Phlda1, Tbx3, Acap3, Tmem151b, Pcdhb19, Pgr,
Chst5, Rab7b, Pcdhb18, C2cd4b, Lats2, Ids, Atf3, Pde2a, Degs1l, Rbpms2, Iqsec3, A4galt, Col12a1, Dapk2, Casp4, Gtpbp1, Nxph4, B3gnt9, Arid1a, Dab2, Tns3, Mmp3, Dbh, Odc1, Mapk8ip3,
Phlda2, Tm4sf1, Gpr22, Lyn, Ppp1r14c, Tac1, Slc18a3, Nyap2, Hk2, Pinlyp, Pcdhb3, Spc25, Cacng2, Celf2, Fgf16, H2aj, Sez6, Pcdhb13, Th, Esco2, Loxl2, Ky, Prrg4, Arhgef5, Lgals3bp,
P2ry12, Tm4sf4, Kcnb2, F13a1, Dydc1, Abo, Anxa5, Ubash3b, Krt8, Shisal1, Syt1, Pros1, Pcdhb7, Nrp2, Sema6d, Cplane1, Timp2, Pkia, Slc8a1, Mx2, Mmp10, Slc9a2, Rnf144b, Vav1, Nrxn1,
Rras2, Fam163a, St6galnac2, Mab21l1, Rcn1, Gpcpd1, Lif, Ocln, Tekt1, Tmem54, Ptn, Egr1, Pcgf5, Sez6l, Calml4, Apba2, Npy1r, Rnf17, Afg2a, Ppl, Slc22a23, Ablim1, Gpr50, Dcun1d2, Fanca,
Nsg2, Shroom3, Nnat, S100a11, Cpq, Dpf3, Ppp1r3b, Notch4, Large1, Nek2, Spock1, Akr1b7, Rbms3, Eps15, Olfml3, C1ql1, Nol4l, Dlk1, S1pr3, Pcdhga6, E2f1, Atp2a3, Kcnq3, C2cd4a, Scn2a,
Cyp11a1, Wif1, Crabp1, Ano3, Vldlr, Parp8, Fxyd5, Rnd3, Smo, Fam20c, Stx17, Klhl29, Pcdhb2, Mdga2, Il20ra, Sv2c, Bach2, Gzmn, Shc4, Plk3, Lin7a, Ezr, Ahrr

Gene list: NES-Q13 Vs NLS-Q13 Changed Genes In PC12 Cells GSE26933
Study: GSE26933
